# CPC014 MCF7 6H-hy-50767-10.0

Organism: Homo sapiens
Source: Enrichr library LINCS L1000 Chem Pert
Set type: genes differentially expressed after treatment with a drug or compound
Resource: https://clue.io/

Up-regulated or higher (28):
TGFBR2, PYCR3, NR3C1, IFT74, RPAIN, EI24, AIMP2, CDC14B, COPZ1, CTSS, CMAS, KDSR, ADH5, IFT81, KIF2C, COPS8, CRELD2, IFT122, ATG4A, CDC45, IMPG1, DECR2, ACAA2, ANGEL2, P4HA2,
IDH1, C6orf62, COL19A1

Down-regulated or lower (38):
- ABHD5 (abhydrolase domain containing 5, lysophosphatidic acid acyltransferase)
- AGXT (alanine--glyoxylate aminotransferase)
- ALOX12 (arachidonate 12-lipoxygenase, 12S type)
- ALOX12B (arachidonate 12-lipoxygenase, 12R type)
- ARL1 (ARF like GTPase 1)
- ASNS (asparagine synthetase (glutamine-hydrolyzing))
- ATP6V1A (ATPase H+ transporting V1 subunit A)
- ATP6V1D (ATPase H+ transporting V1 subunit D)
- BCAR3 (BCAR3 adaptor protein, NSP family member)
- CD58 (CD58 molecule)
- CD7 (CD7 molecule)
- CDK13 (cyclin dependent kinase 13)
- CLDN11 (claudin 11)
- CNOT4 (CCR4-NOT transcription complex subunit 4)
- EED (embryonic ectoderm development)
- FOLH1 (folate hydrolase 1)
- GAS7 (growth arrest specific 7)
- GIP (gastric inhibitory polypeptide)
- GK (glycerol kinase)
- GNAS (GNAS complex locus)
- GPX7 (glutathione peroxidase 7)
- GUCY1A2 (guanylate cyclase 1 soluble subunit alpha 2)
- H2AC4 (H2A clustered histone 4)
- HSPH1 (heat shock protein family H (Hsp110) member 1)
- HUNK (hormonally up-regulated Neu-associated kinase)
- IGHM (immunoglobulin heavy constant mu)
- IL1B (interleukin 1 beta)
- IL22RA1 (interleukin 22 receptor subunit alpha 1)
- KHDC4 (KH domain containing 4, pre-mRNA splicing factor)
- KIF14 (kinesin family member 14)
- MELK (maternal embryonic leucine zipper kinase)
- NOSIP (nitric oxide synthase interacting protein)
- PPBP (pro-platelet basic protein)
- TERF2IP (TERF2 interacting protein)
- TRAM2 (translocation associated membrane protein 2)
- TXNL4B (thioredoxin like 4B)
- ZNF813 (zinc finger protein 813)
- ZNF816 (zinc finger protein 816)
